# CPD001 MCF7 24H-bambuterol hydrochloride-10.0

Organism: Homo sapiens
Source: Enrichr library LINCS L1000 Chem Pert
Set type: genes differentially expressed after treatment with a drug or compound
Resource: https://clue.io/

Up-regulated or higher (36):
ATP11B NPHP4 ADA NOL7 NRG1 CRHR2 FOXM1 PRY ARHGEF10 EPB41L1 PATJ IGKC ALDH1A3 KCNF1 PDE4A ART3 PPP2R2D ABCA6 ISG20L2 KHDRBS3 C10orf95 DICER1 ATP6V1E1 CPD IL16
CLN8 CYP2A7 SPTAN1 ATXN2L AJAP1 ITIH3 KAT7 NCKAP1 GAS2 POU3F2 ADCK2

Down-regulated or lower (105):
ABR, ACOX1, ADGRE5, ADM, ADSL, ADSS2, AKAP13, ALMS1, APMAP, APOOL, ARHGAP33, ARHGAP35, ARHGEF17, ARHGEF18, ARL6IP1, ASB8, ATP2C1, ATXN2L, BMAL1, BTK, C2CD5, CAB39, CACNB1, CADM4, CALCRL,
CAMK2A, CASP3, CAV1, CAV2, CCDC25, CCDC33, CCL5, CCNL1, CDC14B, CGGBP1, CHD3, CHEK1, CHRNG, CMPK1, COPS7B, COPS8, CPNE3, CROCC, CRY2, CTNNA1, CXCR4, CYP4A11, DBP, DCPS, DDX28,
DLEC1, DMWD, DRD1, DSCR4, DUSP4, E2F2, EBF2, EBP, EHMT1, EN1, ENPP1, EPAS1, EZH1, FAM163A, FBXO9, FLOT1, FMO2, FZR1, GCG, GCLC, GJB3, GLUD1, GTSE1, HCG4B, HLA-DRA,
HLTF, HMGCR, HNRNPH2, IMPDH1, INPP1, ITGA8, LAMA3, LIN7A, LSR, MAPKAPK5, MRM1, MTCL1, NR3C2, NSUN6, NUP93, OXA1L, PGAP4, PGRMC1, PHKB, PIN1, POLB, PRB1, PROM1, RALA, RBM15B,
RSRP1, RXYLT1, SGCB, TMEM230, ZNF586
